# IDNK

Organism: Homo sapiens
Source: Harmonizome dataset LINCS L1000 CMAP CRISPR Knockout Consensus Signatures
Set type: gene perturbation
Association: gene-gene associations by differential expression of gene A following perturbation of gene B
Measurement: gene expression by L1000 assay

IDNK gluconokinase (NCBI Entrez Gene Database, 414328)

Increased expression (250):
CHAC1, TXLNA, LSM5, SLC38A1, GOLGA8A, GNG11, HSPA1A, SYNM, DYNLL1, PAN2, ACTG2, NID2, MAP7, APOD, SGCE, CNN1, GREM1, CCN2, PEG10, STC1, AMIGO2, REG1A, IKBKE, RGS5, GSTM3,
CCNA2, MMP2, SERPINF1, ADGRG6, TFPI2, SRPX, ARHGAP29, COL9A2, CD200, PCDH9, PDGFRL, IRS1, NAV3, CPE, PLAU, SNX7, GULP1, MAT2A, SUPV3L1, CXCL9, TOB1, PLXNA1, DDX3X, CCL21, RXYLT1,
SMS, SKIC2, NOTCH2NLA, ARHGEF40, SH3TC1, PCP4, TFF1, EFHD2, TAGLN, AGR2, PDE10A, TSPO, MYH11, COL16A1, ANGPTL2, CYTL1, TES, ROBO1, DUOX2, CD320, TM4SF1, AOPEP, LGALS4, HIP1R, CTSK,
PLS3, ENPP1, CRYBG3, INA, KIAA0930, ELK3, RPS4Y1, CILP, VTCN1, COL6A3, SPON2, SPRY2, VNN1, PTBP2, GOLGA8H, HGF, PDGFRA, HOXC6, REG1B, EMILIN1, GATA6, LCN2, COL15A1, PCOLCE, MMP3,
SPATA20, TARDBP, PDZRN3, XPNPEP1, DDAH1, SCAND1, SCG5, SLC12A2, HMGN3, TESC, CEL, LUC7L3, ZBTB20, CIAPIN1, PLEKHM1, INPP5A, RAP1GAP2, OSBPL1A, NEFM, SLC75A1, THBS2, BICC1, PHF10, GALC, PPIB,
CXCL12, RGS16, PRPS2, DDR2, ACOT9, CAVIN3, MPRIP, VPS13C, PDCD4, SDC3, NMNAT2, KCNJ16, VEGFC, RELN, GAL, VPS4B, MBL2, WDR7, CTNND1, PLCXD1, OGT, VPS51, FUT8, PDGFD, TTC39A,
FCGBP, NBEA, EPHA2, TACC2, CDK5RAP3, PIK3C2B, ATP6V0A1, SLC20A1, TOP2B, SFRP4, PRRC2C, JAG1, MAD1L1, ADCY1, FST, MOK, GSDMB, ESYT1, PIP, EXOSC4, CPNE1, AEBP1, SNRPA1, RABGGTB, SUN1,
ZFPM2, PLPP2, DGCR8, PRSS3, HOXD1, QSOX1, PLAAT3, PLN, SOX10, CNTN1, SPRY4, AMOTL2, ODC1, CEP170, TWF1, DEGS1, SFRP1, SNAI2, CHGA, UPP1, PRUNE2, AURKB, HSPA6, PAEP, NAV2,
H2BC12, MAB21L1, PLXNC1, ATP2A2, C1QB, GAS1, GLOD4, ENTPD4, PTPRCAP, AKT3, FILIP1L, COL14A1, IPO13, WASHC5, AKR1C1, MTUS1, FOXJ3, PHIP, SGK1, ATG2A, SAMD4A, DES, SMTN, MIOS, UCP2,
TGFBI, AP1G2, HDAC9, CDC42EP3, TNFRSF10B, ALCAM, GCN1, RFX5, PTP4A2, TIMM22, CCL20, BASP1, FSD1, CEP15, CTBP2, TPCN1, FKBP9, CLCN7, GAS6, FZD2, GSN, MYO6, NAA40, BTAF1, DCX

Decreased expression (249):
TNFSF10, DNAJA3, LTF, IFI44L, LAMP3, IFITM1, S100A9, BMP4, IFIT1, CA2, IFI27, SLC16A1, MBOAT7, FGFR3, FBXO11, FABP7, MSX1, HBB, SRC, HILPDA, EIF1AY, AQP3, IFI6, HERC5, KRT6A,
NRGN, BST2, SLC1A3, RBM34, NPR3, S100A7, HOPX, PTCH1, SLPI, TLR4, RHOB, CRK, CAMK2N1, TACSTD2, SLC22A4, IFITM3, MALL, IFI44, ISG15, CRIP1, FCN1, EIF5A, TARBP1, AQP4, PPID,
C5AR1, S100A2, OAS2, AQP9, SELL, LRIG1, NUDT9, NHERF1, RSAD2, SERPINB9, IFI30, IFIT3, MTARC2, NRN1, RNASE1, PITX3, USP18, GPRC5A, HLA-B, SCEL, ADPRM, NQO2, IL1RN, SPINK5, FZD5,
TSPAN6, CSRP3, FGF9, GALNT12, TMEM100, ARHGEF3, ALDH3A1, CEACAM1, TNNT1, STOM, TAGLN2, AMACR, AK4, IFITM2, SULT1A1, CEACAM6, SLC4A4, TBC1D31, DEPP1, RHOA, CYP27A1, KRT13, TPM4, ATG5, SLC5A6,
TSC22D1, CLDN8, CASP2, FOLR1, NDNF, ERAP2, SERPINA1, DAPK1, PTPRZ1, AOC1, TREM1, ARPC5, TSPAN13, CCNB1IP1, RNF130, SFTPD, HSDL2, UBXN7, CD59, NDUFA3, PHF11, TCTA, ABLIM1, TMED9, CETN2,
DIRAS3, ABCG2, PIP5K1B, LMO2, CHST15, PDZK1, PLBD1, XAF1, GANAB, MYBPC1, SLN, SPRR1B, TDP2, CAPNS1, NPM1, KIFAP3, TOMM20, IQGAP2, ENPP4, EMX2, CYP1A1, CTSS, PPBP, PRMT1, IFIH1,
CLIC3, APOBEC3A, SFTPC, ASAP1, HPD, PMP2, GSTO1, BCL6, GPC4, DRC9, RAD23B, MAL, FCER1A, CHI3L2, SLC15A2, TANK, ANG, CAPZB, PAK1, TRIM22, SPARCL1, SYBU, KLF5, SELENOP, ORM1,
ZNF277, PAH, GDE1, MPHOSPH8, SFTPA2, DKK1, MYO1C, ATP5PD, ACYP2, CTNNA1, PTGES, ALDH3A2, DHTKD1, HPGD, BLVRB, NKX2-1, EPHX1, RBMS1, MX1, REL, GLTP, YIPF5, NCOA4, NCF2, DNAJB9,
ALDH5A1, BAALC, SCGB1A1, RNF167, PDAP1, BANK1, AQP1, GLUL, DMD, LITAF, FMO5, ATP1A1, PPA1, PTBP3, ZNF204P, HNMT, B3GNT2, MSMO1, GGH, PPIG, MAGT1, IRF7, POLR2J, ARG1, PRKCQ,
CRIP2, FMO3, PRRG4, FXYD3, ZNF468, SLC4A1, ITGB3, PNMA2, RNF187, CLCN3, CNOT8, S100A12, SMAD6, NAMPT, SEC14L1, ENO2, RANBP9, S100A14, RSL1D1, CDK14, TNNC1, GPM6B, APOBEC3G, APOA1

Link: https://ncbi.nlm.nih.gov/gene/414328
